Organism: Homo sapiens
Source: Harmonizome dataset GEO Signatures of Differentially Expressed Genes for Viral Infections
Set type: virus perturbation
Association: gene-virus associations by differential expression of gene following viral infection
Measurement: gene expression by microarray

Increased expression (301):
CTNNBIP1, P2RX4, LOC100505650, PLEKHA4, CZIB, TADA3, UBQLN4, GPSM3, DMAC2L, SCAF4, GOLGA6L6, HSD17B8, SPACA9, BTBD18, LOC100506990, GBP4, COL11A2, RNF183, UBL3, KCNH6, CCDC74B, ABT1, TMEM147, MARVELD2, GAMT,
TMEFF2, PRPH, RAB10, TGFBR1, BNIP3, PPBPP2, STOML3, PAPOLG, PPP1R10, CSNK1G1, ST7-AS1, TUSC1, FLJ13744, AK1, DIO2, PRG2, RSAD2, EGLN2, IFIT2, OSM, FASTKD4, RPL18A, SLC48A1, CFAP68, LOC100287869,
KLK10, NUCKS1, FERMT3, DLEU1, HDGF, AVIL, MORF4L2, RPS2, UBTD1, TNIP1, CNTNAP2, SHLD2, IGKC, LOC338620, WDR64, MX1, HCG18, CYP4F11, VMA21, BACH2, IDO1, CXCL11, USP18, SYTL3, SOX5,
POMT2, MTAP, AMZ2, LEP, CMC2, ZBP1, MGARP, KRT86, UBXN6, IGF2, WNT3, RTN2, RAB32, HDAC9, COPG2, GTF2IRD2, SDR39U1, ADH6, ITPK1, ZMYM4, CPN2, GTF2F1, ALG13, MYO16, TMOD4,
INPP5K, RAB22A, PPP1R3F, CHD6, GRB10, SACK1A, POTEB, TMEM238, SNX31, CABP7, BATF2, LOC100507377, SLC2A13, VAMP3, CCR3, FGF7, TMEM54, PPM1K, IFIT1, STPG4, PRCC, SPACDR, SAMD9, SSBP4, LOC401098,
KLHL5, LSM3, INPP5A, GNL1, NDUFB6, BMPR2, TMCC1, KIF1C, TOX4, IMMP1L, B3GALNT2, ARL6IP4, RPL21, GSK3B, CHTOP, BTN2A3P, PFDN1, SCAMP5, SDSL, CRTAM, CXorf38, DRC7, HMBS, OASL, PI3,
TCAP, RBM10, KIF3C, KRTDAP, NREP, NOS2, HLA-DQB2, LINC01963, SNRPA, CREB5, WIPI2, H2BC17, TM7SF2, MPV17, RNF150, DDX52, PGCKA1, TMEM217, DRAM1, ATMIN, OTUD6A, TXNL4A, SELPLG, CAMLG, GPR108,
MFNG, GDF15, PPP6C, CREB3L4, RHBDL2, YPEL5, RAB14, GHRL, C19orf33, LMOD3, GIMAP7, INSL5, PTPN18, PLAAT4, MORN4, ERVW-1, TIMP1, CYB5D2, RGS6, COASY, KIAA0319, DDR2, MT1E, PMAIP1, INPP5E,
LINC03040, LST1, ATF7IP2, TMSB15B, LOC100507507, IFNB1, NEUROG2, GJD4, WFDC13, SKA2, C19orf18, RBKS, GABPA, ST6GALNAC6, ZG16B, C6orf15, FAM209A, LAMTOR5, HSPB2, ENAH, STARD10, OR7E156P, TEX13B, IFIT3, VEGFB,
ADGRF1, R3HDM4, ERN1, ZP3, LLGL2, USP16, STXBP5L, LGALS9C, FSTL5, NMNAT2, TTC32, KRT14, ECSIT, RPS25, TNIP2, ZNF618, RNMT, UPP1, NCOA7, KIAA0825, SPATA32, C1D, WFIKKN1, ATP6V1E2, ZNF621,
DRC12, RAB11FIP4, GLS, NDUFA7, IGIP, CDA, HRH1, UBAP2L, JCAD, GM2A, FOXD4, NPFF, LOC100506411, PXMP2, PHACTR1, LASP1NB, UBA52, KCNN1, CORT, ACTA1, ZNF862, PFN4, UFM1, DENND5B, NRF1,
IFIT5, WIF1, HYI, AKR7A2P1, RAB8A, IFIH1, ZNHIT1, TIMM17B, SCNM1, LOC100506473, UBE2D3, CD163L1, CCDC28A, DNAJC8, PSD3, TMEM53, CELF6, H4C1, LANCL2, ZNF74, TNRC18, RBM26-AS1, CCDC124, MYO1G, MED26,
ZCCHC2

Decreased expression (299):
RIF1, GAB1, RTF1, ATP7B, ZBTB24, ANKRD37, CHD1, PATZ1, PITPNM1, ATG16L2, DAB2, FN1, FAM234B, ZNF438, ZNF292, LAMC2, SIK2, RASSF1, UTP25, FANCM, TP53RK, WDHD1, PRPF38A, ACE2, RPS6KA5,
PLEKHF1, ZNF595, UBLCP1, NBPF15, IDE, SEC23IP, SETD3, PPAT, PLEKHA7, MCPH1, ACTB, ECT2, TXNDC5, ARAP1, EEF2K, ZNF8, ZNF143, RABGGTB, ZNF430, MICAL3, MYLK2, SEPSECS, ZNF26, SMC5, ZSCAN20,
U2AF1, LOC145783, EFNA1, FBXW11, PRKAR1A, MED22, MIR29B2CHG, RPP38, INVS, CCNT2, SRCAP, AFAP1L2, PPP1R3C, CHST15, DDIT4L, IFRD1, PHF3, UTP15, LTBP2, HAUS3, SEMA4F, DISP2, ARPIN-AP3S2, CENPE, LOC100505474,
LIPT2, HMGB2, WDR3, ZNF543, SMAD3, KCNQ5, TMC7, RBM25, HCFC2, KIN, ZNF678, TGIF1, NOP16, FNBP1, PPP4R4, DUXAP10, ARPC1B, ZFTA, FRAT2, ASCC3, PELI3, TMTC3, SASS6, ZNF594, PALS2,
HLA-G, TFCP2, DPY19L3, RPN2, XPO5, TGDS, ZNF786, POLG, NCAM2, TTC17, IQCB1, DLG3, HCAR1, ANKRD23, SLC9A1, UPF3B, ATP6V0A2, SACM1L, NFE2L3, IREB2, CEBPZ, CXorf51A, PPP1R35, VPREB1, RBM26,
PAM, FAM184A, TWSG1, THTPA, MBD5, RICTOR, CTSC, ZBTB33, ADAM10, ZNF584, CROCCP2, SPRY4, KCNK6, ADAM17, SPICE1, ASTE1, SETD4, HSPA8, ZSWIM9, USP24, AMPD3, HIBCH, MEIOC, CHMP7, CORO1C,
KIF16B, VCL, RELCH, ZNF227, ZNF134, NMNAT3, ZAP70, ZNF304, AGPAT4, OCRL, SREK1, SLK, TAX1BP1, COL17A1, ARHGEF18, CEBPB, LYSMD4, ANKRD12, METTL3, NAPB, VMP1, FRMD4B, RHPN2, PARP1, SUOX,
CTDSP2, SPATA7, FBXW7, RNF19A, SIRAL2, ZFAT, EPDR1, ZNF563, AP4B1, ADAM6, FUT4, LOC728743, MSX2P1, THRB, SREBF2, FOXJ2, NHLRC2, YARS2, TENT5B, PPP6R2, ZBTB41, PHLDA1, ANKRD17, PBXIP1, TRIP12,
LOC100130700, SRSF5, ACSL4, ANLN, TOMM70, POTEM, ARHGAP32, RIPK4, DNAJB6, BORA, ZNF501, NUDT4, CD300A, ZNF35, SORT1, KRT19, PSIP1, HYOU1, CCNE1, SRRT, CAPN7, IQCC, KDM8, SH3PXD2B, PRRT3,
ABCA5, PDIA4, IRS2, LOC645195, SLC30A5, ZNF812P, FGFBP3, MTFR1, JUP, UBQLN1, ZNF606, KCNN4, CEP164, KRTAP9-2, ITPR2, REN, LOC646719, ATP10D, DDIT4, MTR, TMEM242, FCSK, DLGAP5, ATG4A, ZNF555,
ZNF649, VRK2, NPEPPS, SNX21, CDC27, TAF5, ZNF845, MGST1, ZCCHC3, PTBP2, LINS1, TBL1XR1, STARD5, STAM, ZBTB39, L3MBTL3, SYVN1, ADAM9, RBM39, UGT8, EPM2AIP1, SMC3, MS4A12, DOLK, POLR1B,
HCP5, GFM2, LIPG, LUC7L3, FILIP1L, PANK1, LOC100133920, CBX8, KLHL20, MATCAP1, BAG1, ZNF33B, CITED4, ZNF589, MIR100HG, MFSD12, NABP1, PTGS1, SLC35B2, FBXL12, RAPGEF1, NMD3, OGT, DHX9

Gene list: A-Vietnam-1203_CIP048_RG3-2004(H5N1)mutPB1-F2del_7Hour_None_GSE43203
Study: GSE43203
Link: http://www.ncbi.nlm.nih.gov/geo/query/acc.cgi?acc=GSE43203
